# Mouse hypothalamus 42 days vs 182 days GDS3895 aging:108

Organism: Mus musculus
Source: Enrichr library Aging Perturbations from GEO
Set type: genes differentially expressed between older and younger samples
Resource: http://www.ncbi.nlm.nih.gov/geo/

Up-regulated or higher (387):
1700091H14Rik 2210418O10Rik 2310067E19Rik 2410024N13Rik 2610005L07Rik 4632427E13Rik 4930447C04Rik 4930578G10Rik 4933409K07Rik 6530402D11Rik 7120432I05Rik 9330155M09Rik 9530091C08Rik A330023F24Rik A830039N20Rik Abca6 Abca8a Acss3 Actr6 Adam4 Adprm AF357341 AF357355 Agmo AI747448
Akap7 Alas2 Aldh1a1 Aldh1a7 Amy1 Amy2a5 Ankub1 Anln Ano3 Antxr1 Anxa1 Atp11c B130006D01Rik Bbox1 BC002059 BC005561 BC022960 Bccip Bcl6 Ca13 Cab39l Cadps2 Ccdc171 Ccnk Cd46
Cd53 Cd63 Cdc14b Cdr1os Cenpk Cep112 Cep20 Cep70 Chrm5 Chrna2 Chrna5 Chrna6 Chrnb3 Cldn2 Clic6 Clk1 Clp1 Cnksr2 Cox20 Cox7c-ps1 Cox8b Crisp1 Csmd3 Cspp1 Ctla2b
Cxcl14 D130062J21Rik D230041D01Rik Dclre1c Dcn Dcx Ddc Dgka Dgkb Diaph2 Dmd Dnaaf11 Dnah7b Dnajc12 Dnm3os Dusp1 Eef1g Efemp1 Eid3 Emcn En1 Eola1 Esrrg Etnppl EU599041
F5 F630048H11Rik Fads2b Fastkd2 Fbxw22 Fezf1 Fhl5 Fmn1 Fmo2 Fos Gas2 Glmn Glrx3 Gm10033 Gm10048 Gm10069 Gm10340 Gm10409 Gm10413 Gm10551 Gm10670 Gm11810 Gm14326 Gm14391 Gm14403
Gm14434 Gm16498 Gm20274 Gm20747 Gm21953 Gm2897 Gm3002 Gm3373 Gm3604 Gm3892 Gm4567 Gm5859 Gm5941 Gm8050 Gm8580 Gm9372 Gm9911 Gm9927 GMCL1L Grik2 H2-Ea H2bc21 Hba-a1 Hbb-b1 Hbb-bt
Herc6 Hsd11b1 Ifi27 Iftap Imp3 Il33 Inmt Ino80d Iqub Islr Kansl1 Kbtbd3 Kcnj13 Kcnj6 Kmt2a Lage3 Lamp5 Laptm5 Lce3c Lmo3 Lncpint Lrrc9 Mab21l1 Mab21l2 Mageb16-ps1
Mboat1 Mcts1 Mir103-2 Mir325 Mir344 Mir377 Mir384 Mir421 Mir665 Mir680-1 Mir680-2 Mir682 Mir690 Mir692-1 Mir701 Mir703 Mix23 Mnat1 Morf4l2 Mrpl33 Msantd2 Mtres1 Myo5b N4bp2l2 Nat8
Nat8f7 Nbeal1 Ndufb10 Ndufb4 Ndufs5 Nedd4 Neurod6 Nop14 Npas4 Nsun7 Ntf3 Olfml3 Nrp Or10d4 Or2ak5 Or2t1 Or52e3 Or5b117 P2ry13 Pbx3 Pcdh15 Pcdhb11 Pcdhb12 Pcdhb14 Pcdhb16
Pcdhb18 Pcdhb2 Pcdhb20 Pcdhb21 Pcdhb3 Pcdhb4 Pcdhb6 Pcdhb9 Pdcd10 Pdlim1 Pfdn2 Pisd-ps3 Plscr2 Pnet-ps Pnisr Polr1has Polr2k Pomc Potefam3a Ppnr Prdm5 Psenen Psma2 Psmd10 Pten
Ptpn2 Pvalb Qser1 Raet1a Ramacl Rbm12b2 Rbm41 Rbm48 Rgs2 Rgs5 Rian Rnf7 Rny1 Rny3 Rock1 Rpf1 Rpl14 Rpl22l1 Rpl30 Rpl37 Rpl39 Rpp30 Rps13 Rps14 Rps17
Rps23 Rps29 Rps3a1 Rps4x Rttn Ryr2 Sclt1 Scn7a Sec61g Semp2l2b Serpinb8 Sinhcaf Slc10a4 Slc10a4-ps Slc18a2 Slc24a5 Slc6a13 Slc6a3 Slc6a4 Slc6a5 Snhg11 Snora16a Snora20 Snora21 Snora23
Snora3 Snora33 Snora34 Snora41 Snora44 Snora52 Snora69 Snord115 Snord14d Snord14e Snord15b Snord1b Snord22 Snord33 Snord35b Snord49b Snord61 Snord82 Sostdc1 Sp140l1 Speer4d Speer8-ps1 Spred2 Sptssa Ssty2
Sv2c Syne1 Taf1d Tax1bp3 Tbc1d8b Tbca Tbrg3 Tent2 Tet2 Thoc2 Tmed2 Tmem72 Tmem92 Tomm7 Tph2 Tra2a Trpc6 Ttr Ubb-ps Uevld Uqcrh Utp14a Utp3 Uty Vaultrc5
Vmn1r152 Vmn1r196 Vmn1r246 Vmn2r1 Vmn2r22 Vmn2r34 Vmn2r42 Vmn2r84 Vmn2r86 Vmn2r9 Zbtb20 Zcchc7 Zcwpw2 Zfhx4 Zfp1008 Zfp101 Zfp35 Zfp40 Zfp418 Zfp442 Zfp62 Zfp677 Zfp729a Zfp759 Zfp780b
Zfp781b Zfp85 Zfp931 Zfp937 Zfp945 Zfp946 Zfp950 Zfp960 Zfp971 Zfp982 Zfp983 Zim1

Down-regulated or lower (213):
Vps37b, Prrg4, Btbd2, Zfp747, Dsg1b, Lmod1, Pcyox1l, Tmem151a, Rasgef1b, Igkc, Kcnmb4, Lypd6b, Gpr153, Chpf, Lztr1, Vopp1, Tmem170b, 2610528J11Rik, Rnf112, Gsn, Slc30a3, Wnt4, Reep1, Fcrl2, Sbf1,
Muc15, Tecpr1, Adamts4, Ano8, Dctn2, Tex264, Gpsm1, Hmgcs1, Slc6a7, Opalin, Npvf, Tspan15, Plk3, Or2t43, Defa25, Ttc9b, Srd5a1, Apol7b, Syn2, Rab7b, Tmem179, Galr1, Pdyn, Gpc1, Galnt9,
Fam43a, Abcb9, Krt33a, Adamts15, Oxt, Spon1, Isl1, F2rl3, Dipk1b, Rnf122, Rac3, Mog, Aars2, Aacs, Frrs1l, Sorcs2, Cbln4, Sema6b, Zdhhc22, Dohh, Adra2b, Mlycd, Zfp661, Plcxd2, St6galnac6,
Gm13889, Mmp15, Fa2h, H4c6, Cldn11, Sprr2a1, Atp6v0c, Aatk, Bhlha9, Slc67a2, Rnasek, Hcrt, H3c15, Mplkipl1, Kif19a, Or4a79, Calcr, Rflnb, Slc26a11, Ube2q2, Gm13034, Erp29, Ucn3, Ddost, Gal,
Lgi3, Cpne7, Ubfd1, Ypel3, Serp2, Mal, Gnb4, Grm2, Epm2a, Ttll12, Lrrc73, Lamtor1, Fzd5, Paqr7, Mt2, Sema4d, Ldlr, Bmp4, Enpp6, Col1a2, Pithd1, Tspan14, Zbtb8b, Or2y1g, Mxd4,
Gna12, Plac9, Gbx2, Tspan2, Tmem238, Baiap3, Acss1, Fbln1, Gpaa1, Gpr17, Trh, Gamt, BC040756, Tbc1d20, Srm, Miga2, Mogs, Rgs16, Mvd, Zdhhc7, Lrtm2, Peds1, Il22, Foxred2, Ugt8a,
Avp, Fxyd7, Cd83, Nptx2, Serinc5, Gpx8, Rpl10l, Gpr27, Ckap2, Wnt3, Samt1, Ip6k1, Stum, Flot1, Rhbdl3, Samd14, Cnp, Nppc, Cypt2, Bpnt2, Lrp10, H4c3, Llgl1, Atg9b, Ggt7, Olig1,
Defb35, C1qtnf4, Nkd1, Or4l1, Adap1, Pramel3a, Plod3, Sema4c, Dcaf12l1, Lfng, Elovl4, Sema4f, Lypd6, Sspn, Fam131b, Rims3, Lss, Pdxp, Slc12a9, Madcam1, Fam43b, Plpp7, Retreg2, Grm4, Acsbg3,
Atp13a2, Rnf207, Marcksl1, Usp17ld, Cartpt, Acaa1b, Ankrd9, Tmem132a, Stx1a, Col3a1, Pex5, Cyp26a1

Study: GDS3895
